Mouse Microglia Sensome PMID24162652
Homo sapiens, Enrichr library HDSigDB Human 2021

Study: PMID:24162652
Set type: gene signatures collected for Huntington's disease research
Resource: https://www.hdinhd.org/

Genes (113):
- CX3CR1 (C-X3-C motif chemokine receptor 1)
- LGALS9B (galectin 9B)
- STING1 (stimulator of interferon response cGAMP interactor 1)
- LGALS9C (galectin 9C)
- CD74 (CD74 molecule)
- FCGR3A (Fc gamma receptor IIIa)
- ADGRE1 (adhesion G protein-coupled receptor E1)
- LTF (lactotransferrin)
- ENTPD1 (ectonucleoside triphosphate diphosphohydrolase 1)
- CMTM6 (CKLF like MARVEL transmembrane domain containing 6)
- SLC7A7 (solute carrier family 7 member 7)
- VSIR (V-set immunoregulatory receptor)
- FCGR2C (Fc gamma receptor IIc (gene/pseudogene))
- CD37 (CD37 molecule)
- P2RY13 (purinergic receptor P2Y13)
- ICAM4 (intercellular adhesion molecule 4 (Landsteiner-Wiener blood group))
- TLR1 (toll like receptor 1)
- TNFRSF17 (TNF receptor superfamily member 17)
- TGFBR2 (transforming growth factor beta receptor 2)
- TLR12P (toll like receptor 12, pseudogene)
- TNFRSF1B (TNF receptor superfamily member 1B)
- LILRB2 (leukocyte immunoglobulin like receptor B2)
- SELPLG (selectin P ligand)
- LGALS9 (galectin 9)
- CD101 (CD101 molecule)
- LILRA2 (leukocyte immunoglobulin like receptor A2)
- UPK1B (uroplakin 1B)
- LY86 (lymphocyte antigen 86)
- SIGLEC14 (sialic acid binding Ig like lectin 14)
- IL6R (interleukin 6 receptor)
- P2RY12 (purinergic receptor P2Y12)
- CD48 (CD48 molecule)
- ITGAM (integrin subunit alpha M)
- CD68 (CD68 molecule)
- PTPRC (protein tyrosine phosphatase receptor type C)
- FCRL2 (Fc receptor like 2)
- LILRA3 (leukocyte immunoglobulin like receptor A3)
- GPR160 (G protein-coupled receptor 160)
- CD180 (CD180 molecule)
- CD86 (CD86 molecule)
- FCGR1A (Fc gamma receptor Ia)
- CXCL16 (C-X-C motif chemokine ligand 16)
- TLR7 (toll like receptor 7)
- IL10RA (interleukin 10 receptor subunit alpha)
- CD79B (CD79b molecule)
- CD22 (CD22 molecule)
- FCGR2B (Fc gamma receptor IIb)
- CMTM7 (CKLF like MARVEL transmembrane domain containing 7)
- CCR5 (C-C motif chemokine receptor 5)
- SLCO2B1 (solute carrier organic anion transporter family member 2B1)
- GPR34 (G protein-coupled receptor 34)
- C3AR1 (complement C3a receptor 1)
- GPR183 (G protein-coupled receptor 183)
- ADORA3 (adenosine A3 receptor)
- LAG3 (lymphocyte activating 3)
- C5AR2 (complement C5a receptor 2)
- HAVCR2 (hepatitis A virus cellular receptor 2)
- CLEC5A (C-type lectin domain containing 5A)
- CMKLR1 (chemerin chemokine-like receptor 1)
- SLC2A5 (solute carrier family 2 member 5)
- TLR4 (toll like receptor 4)
- IFNGR1 (interferon gamma receptor 1)
- LILRA5 (leukocyte immunoglobulin like receptor A5)
- FCRL1 (Fc receptor like 1)
- ECSCR (endothelial cell surface expressed chemotaxis and apoptosis regulator)
- TMEM37 (transmembrane protein 37)
- IL21R (interleukin 21 receptor)
- CD53 (CD53 molecule)
- TREM2 (triggering receptor expressed on myeloid cells 2)
- CD84 (CD84 molecule)
- LPAR5 (lysophosphatidic acid receptor 5)
- LILRA6 (leukocyte immunoglobulin like receptor A6)
- FCGR1BP (Fc gamma receptor Ib, pseudogene)
- CSF2RB (colony stimulating factor 2 receptor subunit beta)
- SIGLEC6 (sialic acid binding Ig like lectin 6)
- PILRB (paired immunoglobin like type 2 receptor beta)
- MYMK (myomaker, myoblast fusion factor)
- LAIR2 (leukocyte associated immunoglobulin like receptor 2)
- TNFRSF13B (TNF receptor superfamily member 13B)
- CD33 (CD33 molecule)
- FCGR2A (Fc gamma receptor IIa)
- CLEC4C (C-type lectin domain family 4 member C)
- LILRA1 (leukocyte immunoglobulin like receptor A1)
- ITGB2 (integrin subunit beta 2)
- TMEM119 (transmembrane protein 119)
- SLC16A3 (solute carrier family 16 member 3)
- ICAM1 (intercellular adhesion molecule 1)
- CCRL2 (C-C motif chemokine receptor like 2)
- CD52 (CD52 molecule)
- IFITM3 (interferon induced transmembrane protein 3)
- CYSLTR1 (cysteinyl leukotriene receptor 1)
- P2RY6 (pyrimidinergic receptor P2Y6)
- TLR6 (toll like receptor 6)
- LAIR1 (leukocyte associated immunoglobulin like receptor 1)
- LILRB5 (leukocyte immunoglobulin like receptor B5)
- CLEC7A (C-type lectin domain containing 7A)
- CSF1R (colony stimulating factor 1 receptor)
- FCER1G (Fc epsilon receptor Ig)
- FCGR3B (Fc gamma receptor IIIb)
- PTAFR (platelet activating factor receptor)
- GPR84 (G protein-coupled receptor 84)
- ITGB5 (integrin subunit beta 5)
- SLAMF9 (SLAM family member 9)
- TLR2 (toll like receptor 2)
- LILRA4 (leukocyte immunoglobulin like receptor A4)
- CLEC4A (C-type lectin domain family 4 member A)
- SIGLEC5 (sialic acid binding Ig like lectin 5)
- IFITM1 (interferon induced transmembrane protein 1)
- CD14 (CD14 molecule)
- LILRB1 (leukocyte immunoglobulin like receptor B1)
- TGFBR1 (transforming growth factor beta receptor 1)
- C5AR1 (complement C5a receptor 1)
- TYROBP (transmembrane immune signaling adaptor TYROBP)
